# BRD-K50140147_NVP-TAE684_HCC515_24_h_3.33_um

Organism: Homo sapiens
Source: Harmonizome dataset LINCS L1000 CMAP Signatures of Differentially Expressed Genes for Small Molecules
Set type: small molecule perturbation
Association: gene-small molecule associations by differential expression of gene following small molecule perturbation
Measurement: gene expression by L1000 assay

Increased expression (46):
- 1060P11.3
- ABCC5 (ATP binding cassette subfamily C member 5)
- AKR1C3 (aldo-keto reductase family 1 member C3)
- AQP3 (aquaporin 3 (Gill blood group))
- CAPN1 (calpain 1)
- CAST (calpastatin)
- CCNF (cyclin F)
- CCNG2 (cyclin G2)
- CEACAM6 (CEA cell adhesion molecule 6)
- CHGB (chromogranin B)
- CTSK (cathepsin K)
- DHCR24 (24-dehydrocholesterol reductase)
- DNAJC12 (DnaJ heat shock protein family (Hsp40) member C12)
- ELF3 (E74 like ETS transcription factor 3)
- FOXO4 (forkhead box O4)
- GOLGA8H (golgin A8 family member H)
- GUSBP11 (GUSB pseudogene 11)
- H1-2 (H1.2 linker histone, cluster member)
- H2AC6 (H2A clustered histone 6)
- H2BC12 (H2B clustered histone 12)
- H2BC12L (H2B clustered histone 12 like)
- H2BC21 (H2B clustered histone 21)
- H2BC5 (H2B clustered histone 5)
- H2BC8 (H2B clustered histone 8)
- HBP1 (HMG-box transcription factor 1)
- INPP4B (inositol polyphosphate-4-phosphatase type II B)
- IRF7 (interferon regulatory factor 7)
- JAM3 (junctional adhesion molecule 3)
- KLHL24 (kelch like family member 24)
- LGALS3 (galectin 3)
- LPAR6 (lysophosphatidic acid receptor 6)
- MUC1 (mucin 1, cell surface associated)
- NEAT1 (nuclear paraspeckle assembly transcript 1)
- NR3C1 (nuclear receptor subfamily 3 group C member 1)
- PAPSS2 (3'-phosphoadenosine 5'-phosphosulfate synthase 2)
- PDCD6 (programmed cell death 6)
- PMP22 (peripheral myelin protein 22)
- RARRES1 (retinoic acid receptor responder 1)
- SERPINB1 (serpin family B member 1)
- SLC1A1 (solute carrier family 1 member 1)
- STAT1 (signal transducer and activator of transcription 1)
- TMEM140 (transmembrane protein 140)
- TSC22D3 (TSC22 domain family member 3)
- TSPAN4 (tetraspanin 4)
- TXNIP (thioredoxin interacting protein)
- ZDHHC11 (zDHHC palmitoyltransferase 11)

Decreased expression (44):
- ADH5 (alcohol dehydrogenase 5 (class III), chi polypeptide)
- ARL4C (ARF like GTPase 4C)
- ASAP2 (ArfGAP with SH3 domain, ankyrin repeat and PH domain 2)
- CAVIN1 (caveolae associated protein 1)
- CCND1 (cyclin D1)
- CDC6 (cell division cycle 6)
- CDK1 (cyclin dependent kinase 1)
- CKAP4 (cytoskeleton associated protein 4)
- CKB (creatine kinase B)
- DNM1L (dynamin 1L)
- DTL (denticleless E3 ubiquitin protein ligase adapter)
- ENOPH1 (enolase-phosphatase 1)
- EPHB2 (EPH receptor B2)
- FABP5 (fatty acid binding protein 5)
- FOSL1 (FOS like 1, AP-1 transcription factor subunit)
- G0S2 (G0/G1 switch 2)
- GAL (galanin and GMAP prepropeptide)
- GGH (gamma-glutamyl hydrolase)
- GINS1 (GINS complex subunit 1)
- GINS2 (GINS complex subunit 2)
- HAT1 (histone acetyltransferase 1)
- ITGA6 (integrin subunit alpha 6)
- KHDRBS3 (KH RNA binding domain containing, signal transduction associated 3)
- LEF1 (lymphoid enhancer binding factor 1)
- MCM6 (minichromosome maintenance complex component 6)
- MECOM (MDS1 and EVI1 complex locus)
- MSX1 (msh homeobox 1)
- ODC1 (ornithine decarboxylase 1)
- PCLAF (PCNA clamp associated factor)
- PDIA6 (protein disulfide isomerase family A member 6)
- PHLDA1 (pleckstrin homology like domain family A member 1)
- PODXL (podocalyxin like)
- PSPH (phosphoserine phosphatase)
- PTX3 (pentraxin 3)
- RBP1 (retinol binding protein 1)
- RBP4 (retinol binding protein 4)
- RFC2 (replication factor C subunit 2)
- RRM2 (ribonucleotide reductase regulatory subunit M2)
- SGCB (sarcoglycan beta)
- SLC16A1 (solute carrier family 16 member 1)
- TGFBI (transforming growth factor beta induced)
- TMEM158 (transmembrane protein 158)
- TYMS (thymidylate synthetase)
- VOPP1 (VOPP1 WW domain binding protein)
